Organism: Homo sapiens
Source: Harmonizome dataset LINCS L1000 CMAP CRISPR Knockout Consensus Signatures
Set type: gene perturbation
Association: gene-gene associations by differential expression of gene A following perturbation of gene B
Measurement: gene expression by L1000 assay

Increased expression (250):
NVL, DEGS1, ADO, CHAC1, BPHL, CLC, SIRT3, COMP, INHBA, CHI3L1, DEFA4, FST, CEMIP, SYBU, GGCT, MSLN, NFATC3, CTSV, GNAS, CXADR, IPO13, MICAL2, FLRT3, PRG2, BPI,
HTRA1, CEACAM8, DKK3, CAMP, CEBPA, PPBP, SH3YL1, SPOCK2, SLPI, CNIH4, SORL1, EPX, G0S2, LYPD1, BGN, COQ8A, AZU1, MYBL1, HAL, ANKRD11, IDI1, NUDT9, DDAH1, LSM5, GATA6,
EPCAM, SNAP25, CRISP3, FDPS, SC5D, BAMBI, CLEC5A, PID1, GRK2, NELL2, RAMP1, TOB1, TACSTD2, DHCR24, SLCO3A1, MNAT1, PRTN3, THBS2, PDCD4, ELN, CD9, ANXA3, DPEP1, PPP3CA, TFPI2,
PNN, LRRC15, CLIC5, CNPY3, KDM5D, ITGBL1, GLO1, PTK2B, BCAT2, THBS1, CTDSPL, OSBPL3, POLR2L, PTPN13, PF4, PENK, CBX3, PKP2, ZNF195, PGLYRP1, GARS1, E2F3, ELANE, MAP9, SULF1,
F2RL1, SMYD3, MIOS, TM7SF2, NPY, H2AZ2, TSPAN8, MOAP1, GPX7, IL1R1, MMP8, GP1BB, CYFIP2, ELOC, CTSD, HNRNPH3, LGR4, DDX3Y, CD4, EFEMP1, TARP, SFTPB, PBLD, TDP2, CEACAM6,
CST1, MICALL2, FOLR3, ARL4C, PTGS2, NXN, LTBP1, SPINK1, SS18L2, CYP1B1, RETN, ADAT1, PHF20, FBXW7, ATP8B1, ENAH, RRS1, COL10A1, GSTM3, ELF3, LAMP5, FAM111A, IL1B, ZNF281, MTFR1,
ARG1, PECR, CXCL8, ATP5F1E, CKAP2, NOTCH1, GLS2, CRLF1, SLC75A1, PPCS, MISP, TMEM41B, SFTPD, NRBF2, ADD3, SHB, EIF1AY, PLAU, RNASE3, ALDH2, GALNT3, AMIGO2, CTSG, PRODH, ZNF329,
THBS3, FBXO28, CALB1, GPSM2, HOMER3, LRRFIP1, IRX5, SMS, SPTSSA, PDE9A, MSMO1, HAS2, AAMDC, GPC1, WT1, ZBTB18, RNASE2, CDH11, GPM6A, CDKN1B, HNRNPA3, PLCXD1, SFTPC, ASS1, HSD17B12,
DOCK4, SLBP, CD46, COXFA4, EEF1E1, CYP4B1, PDGFC, LCN2, SLIT1, MTARC1, EIF4A2, HAUS3, PLAAT3, PAEP, CUTA, SLC34A2, CELSR1, EIF4E2, SEMA3B, DPYSL3, HP, LDHA, ODC1, SUGCT, FHOD3,
CNBP, HINT1, PARP8, NINJ2, SFTPA2, CD44, ITGA2B, FGFR1, PRKCI, CFAP298, BTG3, DKFZP586I1420, TPSAB1, FOLR1, RAB23, QPCT, ELAVL3, PRELP, C14orf132, SCG5, GPC5, ACAN, TARDBP, ARHGAP22, MS4A3

Decreased expression (247):
MAGEA3 ALDH1A1 AKR1B10 S100A7 AKAP12 HSPB1 MAGEA12 CA2 HPGD TFPI EIF5A C1QA AIM2 SFRP1 SPARCL1 RGS5 LGALS13 XPO7 TNFSF10 IL32 ADAMDEC1 SLC6A8 TFF1 GATM SERPINB4
ALDH1A2 KYNU CXCL10 EDN3 KCNJ2 KRT15 ISG15 FCGBP TPBG LAMA4 CLCA4 DIO2 PDGFD TMEM176B KRT14 PMP22 CDH3 ABCG2 SSX1 MT1E NES CXCL12 ENPP2 COL15A1 MS4A4A
IFI16 TXLNA C1S DRC9 CST3 CHI3L2 NTRK2 PEG3 CDC20 HHEX PI3 IQGAP2 SPRR1B SERPINB3 LY6D LYPD3 GABRP CLIC2 SLC16A1 IFI44L HMGCS2 DNAJA3 RHOBTB3 ADAMTS5 PLPP3
ZNF91 MAGEA1 GRIA2 MAN1A1 CAPNS1 C1QB KRT18 HLA-F SRC PIP MX2 TMEM45A KRT6A ISG20 OAS2 PRMT1 CXCL13 TFAP2C COL6A2 SOCS1 APOBEC3B KRT13 MS4A6A GBP2 IFIT1
MTUS1 SIAH2 BST2 KLF4 TCF4 IFIT3 PARP12 TBX3 GOLT1B TYMP SYNGR3 PCGF2 GJA1 SIDT2 RARRES1 GZMA P2RY14 MKNK1 EEF1A2 TRAF3IP2 FUCA1 CD163 FXYD5 MAP3K8 DEPP1
SPRR2B SELENOP COL3A1 SNX10 COPA TSPAN5 TNC EPAS1 GCLM TRIM29 PSCA ELAPOR1 LASP1 MT1X SPTBN1 CPQ ADCY3 CLCN3 ADM PBX1 PLAGL1 SPRY1 CD164 ETFB MRPS30
CX3CL1 FGF13 CD14 RHOB CCDC86 PROM1 SASH1 ROBO1 FMO1 RSAD2 TENM1 FABP7 SERPINA1 DPYD TLE4 AK4 TYMS IFI35 PDZK1 ACADVL PFN2 CRABP2 WSB2 MEOX2 IFI44
GZMB SLC22A5 SLC25A37 FOXN3 LDB2 RBM3 EMP3 IRF2 IRF8 OAS1 IL2RB SERPINB9 CLU MOCOS OPHN1 SLCO2A1 ACP5 P2RX4 F13A1 KRT17 XAF1 IKBKE PLOD2 PPARG FGL2
GCH1 AP1S2 ACTB SOD2 FLI1 AXL GNG11 RRM2 GNA11 RGS13 AQP1 PRF1 GIMAP4 SHC1 MAGEA4 HERC6 PDE8B TNS3 IFI27 TBC1D9 MPPED2 TSKU INSR LMNB1 SPRR1A
CBX7 RND3 PSMB3 FOXE1 TMEM176A UBE2S BSG HCP5 MYOF ENTPD1 CTSS VWA8 IGF1 CPED1 ZHX2 VWF NID1 CXCL11 KDELR3 MTCL1 LMO2 SFN

Gene set: S1PR1
sphingosine-1-phosphate receptor 1. The protein encoded by this gene is structurally similar to G protein-coupled receptors and is highly expressed in endothelial cells. It binds the ligand sphingosine-1-phosphate with high affinity and high specificity, and suggested to be involved in the processes that regulate the differentiation of endothelial cells. Activation of this receptor induces cell-cell adhesion. [provided by RefSeq, Jul 2008] (NCBI Entrez Gene Database, 1901)
Link: https://ncbi.nlm.nih.gov/gene/1901
